Gene list: Bosentan (hydrate)_NCI-H23
Species: Homo sapiens
Database: Harmonizome dataset Tahoe Therapeutics Tahoe 100M Perturbation Atlas
Description: Bosentan (hydrate) perturbation in NCI-H23 cell line (Tahoe Therapeutics)
Set type: drug perturbation
Association: gene-drug perturbation associations by differential expression of gene following drug perturbation
Measurement: gene expression by RNA-seq

Increased expression (100):
- TXNRD1 (thioredoxin reductase 1)
- EEF1A1 (eukaryotic translation elongation factor 1 alpha 1)
- RTN4 (reticulon 4)
- ERRFI1 (ERBB receptor feedback inhibitor 1)
- SMCHD1 (structural maintenance of chromosomes flexible hinge domain containing 1)
- ANKRD36 (ankyrin repeat domain 36)
- KDM3A (lysine demethylase 3A)
- CAMTA1 (calmodulin binding transcription activator 1)
- GOLGA4 (golgin A4)
- CRIM1 (cysteine rich transmembrane BMP regulator 1)
- OGA (O-GlcNAcase)
- NAMPT (nicotinamide phosphoribosyltransferase)
- PCNX1 (pecanex 1)
- SPAG9 (sperm associated antigen 9)
- KDM6A (lysine demethylase 6A)
- PPP3R1 (protein phosphatase 3 regulatory subunit B, alpha)
- LUC7L2 (LUC7 like 2, pre-mRNA splicing factor)
- SNRNP200 (small nuclear ribonucleoprotein U5 subunit 200)
- PPME1 (protein phosphatase methylesterase 1)
- RASAL2 (RAS protein activator like 2)
- ADAM9 (ADAM metallopeptidase domain 9)
- CAMKMT (calmodulin-lysine N-methyltransferase)
- EIF4B (eukaryotic translation initiation factor 4B)
- MYO6 (myosin VI)
- BTAF1 (B-TFIID TATA-box binding protein associated factor 1)
- HSPA5 (heat shock protein family A (Hsp70) member 5)
- MNAT1 (MNAT1 component of CDK activating kinase)
- NCKAP1 (NCK associated protein 1)
- ZFAND3 (zinc finger AN1-type containing 3)
- TFG (trafficking from ER to golgi regulator)
- RBM33 (RNA binding motif protein 33)
- ETNK1 (ethanolamine kinase 1)
- MKLN1 (muskelin 1)
- FBXW7 (F-box and WD repeat domain containing 7)
- USP24 (ubiquitin specific peptidase 24)
- YES1 (YES proto-oncogene 1, Src family tyrosine kinase)
- PSME4 (proteasome activator subunit 4)
- RAP1A (RAP1A, member of RAS oncogene family)
- RNF169 (ring finger protein 169)
- ETS1 (ETS proto-oncogene 1, transcription factor)
- DHX15 (DEAH-box helicase 15)
- PALS2 (protein associated with LIN7 2, MAGUK p55 family member)
- COG5 (component of oligomeric golgi complex 5)
- CAND1 (cullin associated and neddylation dissociated 1)
- CRY1 (cryptochrome circadian regulator 1)
- ARHGEF12 (Rho guanine nucleotide exchange factor 12)
- WDR43 (WD repeat domain 43)
- NUP58 (nucleoporin 58)
- RUSC2 (RUN and SH3 domain containing 2)
- PPM1B (protein phosphatase, Mg2+/Mn2+ dependent 1B)
- TOP2B (DNA topoisomerase II beta)
- TNRC6A (trinucleotide repeat containing adaptor 6A)
- TRIM33 (tripartite motif containing 33)
- PCCA (propionyl-CoA carboxylase subunit alpha)
- RLIM (ring finger protein, LIM domain interacting)
- MAGI3 (membrane associated guanylate kinase, WW and PDZ domain containing 3)
- NEK7 (NIMA related kinase 7)
- B4GALT5 (beta-1,4-galactosyltransferase 5)
- UBQLN1 (ubiquilin 1)
- PREPL (prolyl endopeptidase like)
- SKIC3 (SKI3 subunit of superkiller complex)
- OSBPL8 (oxysterol binding protein like 8)
- CHD7 (chromodomain helicase DNA binding protein 7)
- C2CD5 (C2 calcium dependent domain containing 5)
- CPSF6 (cleavage and polyadenylation specific factor 6)
- TMEM41B (transmembrane protein 41B)
- ARRDC3 (arrestin domain containing 3)
- H1-3 (H1.3 linker histone, cluster member)
- SINHCAF (SIN3-HDAC complex associated factor)
- RIMKLB (ribosomal modification protein rimK like family member B)
- MON2 (MON2 regulator of endosome-to-Golgi trafficking)
- UAP1 (UDP-N-acetylglucosamine pyrophosphorylase 1)
- SIPA1L1 (signal induced proliferation associated 1 like 1)
- BLTP3B (bridge-like lipid transfer protein family member 3B)
- DYNC1H1 (dynein cytoplasmic 1 heavy chain 1)
- CTTNBP2NL (CTTNBP2 N-terminal like)
- ZFC3H1 (zinc finger C3H1-type containing)
- RAB3IP (RAB3A interacting protein)
- FIP1L1 (factor interacting with PAPOLA and CPSF1)
- KDM7A (lysine demethylase 7A)
- FOXN2 (forkhead box N2)
- ATL2 (atlastin GTPase 2)
- RSRC1 (arginine and serine rich coiled-coil 1)
- SF1 (splicing factor 1)
- STX16 (syntaxin 16)
- RFX7 (regulatory factor X7)
- PDS5B (PDS5 cohesin associated factor B)
- GMCL1 (germ cell-less 1, spermatogenesis associated)
- SNX27 (sorting nexin 27)
- CNNM2 (cyclin and CBS domain divalent metal cation transport mediator 2)
- PTEN (phosphatase and tensin homolog)
- ARHGAP12 (Rho GTPase activating protein 12)
- FUT8 (fucosyltransferase 8)
- TMPO (thymopoietin)
- HBP1 (HMG-box transcription factor 1)
- RNF145 (ring finger protein 145)
- SPAG5 (sperm associated antigen 5)
- ECPAS (Ecm29 proteasome adaptor and scaffold)
- WRN (WRN RecQ like helicase)
- GFPT1 (glutamine--fructose-6-phosphate transaminase 1)

Decreased expression (100):
GAPDH, AKAP12, TMSB10, VIM, PTMA, ITPR2, YBX3, TPI1, RPL23, RPS3, RPL35A, RPL26, RPS8, RPS19, MT2A, PFN1, ACTG1, HSP90AA1, RPS27, RPLP1, GRAMD1B, KTN1, IMMP2L, FTL, RPL37A,
RPL12, MTHFD1L, MCL1, EGR1, OSMR, RPS12, RPL37, RPL31, RPS21, THSD4, RPL19, RPS27A, RPS29, RPLP2, MYL12B, EML4, RPL5, RPL36, PABPC1, PDE10A, AFF3, SHANK2, TPT1, RPL34, BASP1,
EIF4G3, IGF1R, RPLP0, RACK1, TANC2, RPS6, RPL11, POTEF, NCOA7, TPM2, TFPI2, HMGA2, FMNL2, YWHAB, ASAP1, FNDC3B, PITPNC1, NAP1L1, EIF2AK2, VCL, ATP5F1E, EIF4A1, RIMS2, GNAS, CAVIN1,
WWOX, RPS10, DNAJA1, RPL18, TPM4, EGFR, RPS4X, PRH1, RPS17, ADAR, KRT18, USP34, POLR2A, ATXN1, RPL17-C18orf32, PKM, RPL32, RPS16, RNF213, RPL27, RPL35, RPL36A, DOCK5, RPS24, ITGA2
